Organism: Homo sapiens
Source: CM4AI KOLF21J CRISPRi Gene Perturbation Atlas, Harmonizome

Up-regulated genes (239):
PCDHB7, RPRD1A, EPOP, GABRA4, FBXL20, ELAVL4, SLC38A8, CPO, SFTPD, CST7, LOC124909439, GPBAR1, TEX38, FOXJ2, FFAR4, AP3B2, KCNJ1, CHRM4, OPALIN, GPR12, TSPYL6, ADRB1, GFRA3, CEACAM7, UGT2B17,
GRIN2C, RNASE3, ARSA, LIG3, PDE6C, HYPK, DCDC2C, DVL1, WLS, OR2D2, TMEM43, GASK1B, PTGR1, AGXT2, SAA2, GALNT15, FMOD, NACA2, PRDM7, SAMD7, CCN6, FAM246C, GRAMD2B, HPR, SAV1,
SPATA31H1, ASB17, SOWAHB, POU4F1, NFE2, FUT3, SMIM32, GLOD5, ADAM21, OR2A25, TUSC1, MXI1, NWD2, SLC22A7, MIOS, ATF7, TPSB2, SERPINA10, GARIN6, LITAFD, SLC12A6, RSPH4A, KHDC1L, NYX, APOL5,
GRIN1, PTP4A1, PTX3, IL6, PAX8, ENY2, MYOM3, FEM1A, ADO, LYZL6, OR10AG1, SP100, CLINT1, PTBP3, LMAN1L, MYO7B, CIDEA, GPR151, BRCA2, POSTN, TNFRSF18, LDLRAD3, RAB6D, AQP7, ABCA4,
KIAA1958, CARD6, TP73, PHACTR3, KRT3, RFPL3, LOC122319696, POFUT2, ALG10B, CGA, ADRB3, FOXN4, LY6K, CRTAP, TSBP1, PTH1R, NLRP9, ACTR3C, RIPK1, ARID5B, GPR149, SOX12, CFAP99, MGA, ITGB2,
ZNF430, HSPB9, DDX43, KLHL6, ASB10, C1orf174, SLC6A17, GYS1, EMP1, PCDHAC2, GLYATL3, DMRTC1B, TFEC, FYB1, MYADML2, ISLR2, FAIM2, SRMS, TRIML1, KCNK3, RHBDD1, CD93, PGLYRP2, CYP4F12, IL36B,
ATOH8, DHRS9, LGSN, GOLGA8M, BIRC3, SERPINB2, CNKSR1, MITD1, STMN2, BHLHE40, AVL9, GUCY1A1, SLC25A46, AKR1C4, IGIP, CXorf65, DVL2, AGR2, CCNC, CNNM1, DSG1, CLEC18B, MCHR1, VGLL2, FBXO39,
SLC25A47, PHF13, GNA15, GOLGA8R, MGAT5, RNF7, TARP, ANKRD2, PRPH, IGSF9, CASQ2, AQP1, GALNT5, TCP11, HSD17B12, OSGEPL1, LIPN, FAM131A, LYPD5, SPAM1, SIGIRR, PAPOLA, CBLL2, CLEC1A, OR1C1,
PCDHB11, H2AC19, IZUMO3, PLGLB1, PHF24, FOXP3, SEC61G, MUCL1, OR7D2, SAA4, HLF, RNF17, PTPRC, CD96, TMEM238L, PODN, KLHDC1, PNLIPRP3, ANGPTL6, SULT4A1, CLEC6A, C13orf46, SLC60A2, PRH2, FBXO44,
ANKS4B, HAO2, SPINK14, DPRX, RFTN2, MTURN, ZNF716, EBLN1, SPMIP10, TM4SF20, CETP, S100A1, APOA5, LRRC47

Silenced gene: DDX60
